Organism: Homo sapiens
Source: Harmonizome dataset CMAP Signatures of Differentially Expressed Genes for Small Molecules
Set type: small molecule perturbation
Association: gene-small molecule associations by differential expression of gene following small molecule perturbation
Measurement: gene expression by microarray

Increased expression (98):
- FAM120C (family with sequence similarity 120 member C)
- KIRREL1 (kirre like nephrin family adhesion molecule 1)
- PTPRU (protein tyrosine phosphatase receptor type U)
- CNIH3 (cornichon family AMPA receptor auxiliary protein 3)
- CASP2 (caspase 2)
- CSRNP3 (cysteine and serine rich nuclear protein 3)
- ARHGAP35 (Rho GTPase activating protein 35)
- RAB36 (RAB36, member RAS oncogene family)
- SEC14L2 (SEC14 like lipid binding 2)
- DRD2 (dopamine receptor D2)
- CCPG1 (cell cycle progression 1)
- ELOVL5 (ELOVL fatty acid elongase 5)
- BAIAP3 (BAI1 associated protein 3)
- ACOT11 (acyl-CoA thioesterase 11)
- ZNF778 (zinc finger protein 778)
- SMURF1 (SMAD specific E3 ubiquitin protein ligase 1)
- KCNS1 (potassium voltage-gated channel modifier subfamily S member 1)
- MAPK11 (mitogen-activated protein kinase 11)
- KAZALD1 (Kazal type serine peptidase inhibitor domain 1)
- LRP5L (LDL receptor related protein 5 like (pseudogene))
- DENND2A (DENN domain containing 2A)
- SENP6 (SUMO specific peptidase 6)
- RUSC2 (RUN and SH3 domain containing 2)
- R3HCC1L (R3H domain and coiled-coil containing 1 like)
- ATP6V1G2 (ATPase H+ transporting V1 subunit G2)
- MTRF1L (mitochondrial translation release factor 1 like)
- TBC1D2B (TBC1 domain family member 2B)
- ETV1 (ETS variant transcription factor 1)
- PDGFA (platelet derived growth factor subunit A)
- ATP11A (ATPase phospholipid transporting 11A)
- EPHB2 (EPH receptor B2)
- JUNB (JunB proto-oncogene, AP-1 transcription factor subunit)
- TMEM231 (transmembrane protein 231)
- RGS4 (regulator of G protein signaling 4)
- CYP7B1 (cytochrome P450 family 7 subfamily B member 1)
- MRPL57 (mitochondrial ribosomal protein L57)
- MIIP (migration and invasion inhibitory protein)
- LCAT (lecithin-cholesterol acyltransferase)
- NPEPL1 (aminopeptidase like 1)
- PLA2G7 (phospholipase A2 group VII)
- EFNA3 (ephrin A3)
- GUK1 (guanylate kinase 1)
- OR2H2 (olfactory receptor family 2 subfamily H member 2)
- SFI1 (SFI1 centrin binding protein)
- PAPPA2 (pappalysin 2)
- FKBP8 (FKBP prolyl isomerase 8)
- BGLAP (bone gamma-carboxyglutamate protein)
- ACVR1B (activin A receptor type 1B)
- PPP1R3C (protein phosphatase 1 regulatory subunit 3C)
- SETD2 (SET domain containing 2, histone lysine methyltransferase)
- SH2D3A (SH2 domain containing 3A)
- PRKAR2A (protein kinase cAMP-dependent type II regulatory subunit alpha)
- RAB31 (RAB31, member RAS oncogene family)
- RDH11 (retinol dehydrogenase 11)
- AGPAT2 (1-acylglycerol-3-phosphate O-acyltransferase 2)
- FAS (Fas cell surface death receptor)
- SLC12A4 (solute carrier family 12 member 4)
- FCGR2C (Fc gamma receptor IIc (gene/pseudogene))
- POMT2 (protein O-mannosyltransferase 2)
- SMC1A (structural maintenance of chromosomes 1A)
- PAFAH2 (platelet activating factor acetylhydrolase 2)
- ABCA11P (ATP binding cassette subfamily A member 11, pseudogene)
- FZD1 (frizzled class receptor 1)
- ZFP36L1 (ZFP36 like 1 zinc finger CCCH-type)
- SSBP3 (single stranded DNA binding protein 3)
- ZNF428 (zinc finger protein 428)
- PTPRN2 (protein tyrosine phosphatase receptor type N2)
- HSD17B8 (hydroxysteroid 17-beta dehydrogenase 8)
- JPT2 (Jupiter microtubule associated homolog 2)
- TAGLN3 (transgelin 3)
- KMT5A (lysine methyltransferase 5A)
- STARD3 (StAR related lipid transfer domain containing 3)
- LIMK2 (LIM domain kinase 2)
- MLX (MAX dimerization protein MLX)
- PDGFB (platelet derived growth factor subunit B)
- IFT74 (intraflagellar transport 74)
- UNC93B1 (unc-93B1 regulator of TLR signaling)
- LPIN1 (lipin 1)
- SKP2 (S-phase kinase associated protein 2)
- PTCH1 (patched 1)
- HLCS (holocarboxylase synthetase)
- FKBP10 (FKBP prolyl isomerase 10)
- IFITM1 (interferon induced transmembrane protein 1)
- PDS5A (PDS5 cohesin associated factor A)
- PBX2 (PBX homeobox 2)
- PRKAA2 (protein kinase AMP-activated catalytic subunit alpha 2)
- BLZF1 (basic leucine zipper nuclear factor 1)
- POLH (DNA polymerase eta)
- TRAPPC13 (trafficking protein particle complex subunit 13)
- IL11 (interleukin 11)
- DOHH (deoxyhypusine hydroxylase)
- SNX2 (sorting nexin 2)
- IRAK4 (interleukin 1 receptor associated kinase 4)
- GGA2 (golgi associated, gamma adaptin ear containing, ARF binding protein 2)
- RABGAP1 (RAB GTPase activating protein 1)
- PLK4 (polo like kinase 4)
- PTPN9 (protein tyrosine phosphatase non-receptor type 9)
- GRM2 (glutamate metabotropic receptor 2)

Decreased expression (99):
- TRAPPC14 (trafficking protein particle complex subunit 14)
- TNS2 (tensin 2)
- SIRT6 (sirtuin 6)
- NUDT11 (nudix hydrolase 11)
- COX6B1 (cytochrome c oxidase subunit 6B1)
- ZNF480 (zinc finger protein 480)
- ADGRG2 (adhesion G protein-coupled receptor G2)
- GTPBP2 (GTP binding protein 2)
- ZNF671 (zinc finger protein 671)
- IFT81 (intraflagellar transport 81)
- DNAJC28 (DnaJ heat shock protein family (Hsp40) member C28)
- CCNO (cyclin O)
- FPGS (folylpolyglutamate synthase)
- CUL9 (cullin 9)
- H3C8 (H3 clustered histone 8)
- TNNI3 (troponin I3, cardiac type)
- AAAS (aladin WD repeat nucleoporin)
- STAG3L4 (STAG3 cohesin complex component like 4 (pseudogene))
- CA5BP1 (carbonic anhydrase 5B pseudogene 1)
- CDON (cell adhesion associated, oncogene regulated)
- TMEM212 (transmembrane protein 212)
- KBTBD4 (kelch repeat and BTB domain containing 4)
- YOD1 (YOD1 deubiquitinase)
- PPP2R1A (protein phosphatase 2 scaffold subunit Aalpha)
- ALPK1 (alpha kinase 1)
- BANK1 (B cell scaffold protein with ankyrin repeats 1)
- TPCN1 (two pore segment channel 1)
- WDR33 (WD repeat domain 33)
- ATP10D (ATPase phospholipid transporting 10D (putative))
- SERPINI1 (serpin family I member 1)
- GRHL2 (grainyhead like transcription factor 2)
- PRKX (protein kinase cAMP-dependent X-linked catalytic subunit)
- SERPINB2 (serpin family B member 2)
- ANXA2P1 (annexin A2 pseudogene 1)
- SCEL (sciellin)
- TNFRSF14 (TNF receptor superfamily member 14)
- TMEM8B (transmembrane protein 8B)
- SLC37A1 (solute carrier family 37 member 1)
- ATP13A2 (ATPase cation transporting 13A2)
- NFS1 (NFS1 cysteine desulfurase)
- TOR4A (torsin family 4 member A)
- RUNX1-IT1 (RUNX1 intronic transcript 1)
- TMEM183A (transmembrane protein 183A)
- TAB1 (TGF-beta activated kinase 1 (MAP3K7) binding protein 1)
- PID1 (phosphotyrosine interaction domain containing 1)
- BCL9 (BCL9 transcription coactivator)
- PARM1 (prostate androgen-regulated mucin-like protein 1)
- FBXL15 (F-box and leucine rich repeat protein 15)
- CTSD (cathepsin D)
- DNMT3B (DNA methyltransferase 3 beta)
- CYP26B1 (cytochrome P450 family 26 subfamily B member 1)
- SNTA1 (syntrophin alpha 1)
- IREB2 (iron responsive element binding protein 2)
- OPA3 (outer mitochondrial membrane lipid metabolism regulator OPA3)
- ZBTB39 (zinc finger and BTB domain containing 39)
- CASZ1 (castor zinc finger 1)
- AFAP1 (actin filament associated protein 1)
- GATA6 (GATA binding protein 6)
- SLC29A2 (solute carrier family 29 member 2)
- WASF3 (WASP family member 3)
- MCTP1 (multiple C2 and transmembrane domain containing 1)
- ZNF701 (zinc finger protein 701)
- F3 (coagulation factor III, tissue factor)
- GMIP (GEM interacting protein)
- MCC (MCC regulator of Wnt signaling pathway)
- AP1S1 (adaptor related protein complex 1 subunit sigma 1)
- CCDC106 (coiled-coil domain containing 106)
- IRF9 (interferon regulatory factor 9)
- MED15 (mediator complex subunit 15)
- NT5M (5',3'-nucleotidase, mitochondrial)
- SLC36A1 (solute carrier family 36 member 1)
- SCARA3 (scavenger receptor class A member 3)
- SIGLEC15 (sialic acid binding Ig like lectin 15)
- ARID3B (AT-rich interaction domain 3B)
- NDE1 (nudE neurodevelopment protein 1)
- STARD5 (StAR related lipid transfer domain containing 5)
- RAD54L2 (RAD54 like 2)
- VEZT (vezatin, adherens junctions transmembrane protein)
- SYNPO (synaptopodin)
- MANEA (mannosidase endo-alpha)
- GALK1 (galactokinase 1)
- TRAPPC11 (trafficking protein particle complex subunit 11)
- ZNF215 (zinc finger protein 215)
- HOXC10 (homeobox C10)
- ELP6 (elongator acetyltransferase complex subunit 6)
- IMPACT (impact RWD domain protein)
- GPRASP3 (G protein-coupled receptor associated sorting protein family member 3)
- ALS2CL (ALS2 C-terminal like)
- RHBDF2 (rhomboid 5 homolog 2)
- ARHGEF26 (Rho guanine nucleotide exchange factor 26)
- H3C1 (H3 clustered histone 1)
- GAA (alpha glucosidase)
- CDH7 (cadherin 7)
- CLEC10A (C-type lectin domain containing 10A)
- CLEC2B (C-type lectin domain family 2 member B)
- UNKL (unk like zinc finger)
- ATP7B (ATPase copper transporting beta)
- CAPN15 (calpain 15)
- SH2D4A (SH2 domain containing 4A)

Set: mephentermine-7384
